Organism: Homo sapiens
Source: Enrichr library LINCS L1000 Chem Pert
Set type: genes differentially expressed after treatment with a drug or compound
Resource: https://clue.io/

Up-regulated or higher (43):
- ADH5 (alcohol dehydrogenase 5 (class III), chi polypeptide)
- ADM (adrenomedullin)
- ADRA1A (adrenoceptor alpha 1A)
- AGO2 (argonaute RISC catalytic component 2)
- AKR1C3 (aldo-keto reductase family 1 member C3)
- AOX1 (aldehyde oxidase 1)
- APOE (apolipoprotein E)
- ATG9A (autophagy related 9A)
- ATP1A1 (ATPase Na+/K+ transporting subunit alpha 1)
- ATXN10 (ataxin 10)
- AURKA (aurora kinase A)
- BMP7 (bone morphogenetic protein 7)
- C2orf68 (chromosome 2 open reading frame 68)
- C5 (complement C5)
- CCDC106 (coiled-coil domain containing 106)
- CDK1 (cyclin dependent kinase 1)
- CERS4 (ceramide synthase 4)
- CRTC3 (CREB regulated transcription coactivator 3)
- CRY2 (cryptochrome circadian regulator 2)
- CTRB2 (chymotrypsinogen B2)
- DSG2 (desmoglein 2)
- EDA2R (ectodysplasin A2 receptor)
- EMC7 (ER membrane protein complex subunit 7)
- ESR1 (estrogen receptor 1)
- HDGFL3 (HDGF like 3)
- IL16 (interleukin 16)
- KANSL1L (KAT8 regulatory NSL complex subunit 1 like)
- LHCGR (luteinizing hormone/choriogonadotropin receptor)
- NOS3 (nitric oxide synthase 3)
- NPEPL1 (aminopeptidase like 1)
- PHKB (phosphorylase kinase regulatory subunit beta)
- PKLR (pyruvate kinase L/R)
- PLXDC1 (plexin domain containing 1)
- PLXNA1 (plexin A1)
- PTK2B (protein tyrosine kinase 2 beta)
- RAP1GAP (RAP1 GTPase activating protein)
- RFPL2 (ret finger protein like 2)
- RPA1 (replication protein A1)
- RREB1 (ras responsive element binding protein 1)
- SIKE1 (suppressor of IKBKE 1)
- SLC22A1 (solute carrier family 22 member 1)
- SRC (SRC proto-oncogene, non-receptor tyrosine kinase)
- TBXA2R (thromboxane A2 receptor)

Down-regulated or lower (5):
MBNL1 DAXX CAPN9 BEX4 ID4

Gene set: CPC008 PC3 6H-tl hras24 brd-k93060291-10.0
